Organism: Mus musculus (genes given as human orthologs)
Source: ChEA3 benchmark signatures
Content: genes that go up after a single transcription factor is knocked out, knocked down or overexpressed (GEO study)

Genes (184):
DNTT PIK3C2A ARL11 OMP CLDN18 MFGE8 CTNNAL1 SEC14L4 BMP10 SERPINH1 SBSPON GRK5 CCR4 SLC10A1 LAMA1 IZUMO1 NXPE3 ITPRIPL2 ACACB KRT33A CCR7 SLC22A13 HAUS4 ECHDC2 TRGV2
PRRT3 POLR3E SELPLG AURKC CD8B FCRLA SLPI S100A16 ADAMTS20 MIMS2 BIRC5 COL9A1 ABCA4 CD8A TCTN1 CHRNA10 IGHM IL33 FCGR2B CARTPT TUBB3 UCP1 PLCD3 TM4SF19 ST6GALNAC3
SLCO4A1 SH2D4B PTPRG GPC6 THRSP MYL7 IL27RA SMCO2 IL22 GPR143 PMIS2 GLDC CXCR4 C4A FKBP5 LY6K DEGS1 COL6A6 HVCN1 PPAT DET1 GSTM2 SYMPK RHOH GJA4
ZFP14 MYOC SLC39A5 TYROBP TIE1 TMEM178A H1-4 B4GALNT4 CTSZ PNPLA3 PREX1 TMEM38B H2AC4 MMP25 SFRP2 ADH7 RFPL3S UTS2 PMF1 MDK TRIM13 CD3G CBLN4 STK32B SERINC3
CLDN6 PLA2G1B H1-1 NLRP5 GCM1 PLK1 MYO7A NT5DC2 SLC22A14 AARD TNP1 RGS6 CNBD2 OOEP PCDHGA1 PCDHGA4 WNT2 PCDHGA7 DCT CACNG7 MAS1 MAPK8IP3 S100A4 JAM2 AKAP1
CHRNA9 ABCB6 SLC35G1 JCHAIN CLSPN PCDHGB4 ASB2 LCP2 CEP85 DCTD DPPA3 WFDC12 GPR132 GALNTL5 DDX43 RNASE6 PKIG NRAP ALLC PYGO1 SYCN SLC25A47 LIPT2 HSPA1A CELA1
KRT27 RPP14 GDF3 UCHL1 CACNA2D4 PHKG1 GDPGP1 LRRC31 ABHD4 GKN2 KIF2B COCH CDX4 PTPRCAP LMNTD2 CLASRP MGP RHO MYH2 ALPG WFDC5 SKAP1 TNN GPRC5A TAMALIN
MZB1 CHST1 TGIF2 ADA BCAT1 ZMYND15 SLAMF6 MIOX TACR2

Experiment: MBD1 KO MOUSE GSE52547 CREEDSID GENE 2835 UP
